# CPD001 PC3 24H-mitoxantrone dihydrochloride-10.0

Organism: Homo sapiens
Source: Enrichr library LINCS L1000 Chem Pert
Set type: genes differentially expressed after treatment with a drug or compound
Resource: https://clue.io/

Up-regulated or higher (169):
IQCC, DMD, APBA3, BCL6, NR3C2, SHTN1, CAST, CAPN10, COCH, HNRNPA3, KRIT1, LIMCH1, NPBWR2, ADA, ANKRD26, PLGRKT, IL22RA1, MAP2K2, NRP2, JUN, BMAL1, PPFIBP2, FOXM1, IDUA, APOOL,
GRK6, KLK13, POU3F2, DOK4, ITIH4, HUS1, TSEN2, XK, ULK2, NOX1, UCP3, ASCC1, ATP8B2, DNASE1L2, COX7C, MAB21L1, ABI2, IL15, WDR59, NPAS1, KAT7, NPTN, IDH3B, ECEL1, TANC2,
TGM3, PRR16, TEAD3, PTMA, LDLRAP1, EI24, PPIA, EID1, OGT, ADIPOR1, ATP6V0A1, GRID2, NRIP3, PSG3, NOX4, MAU2, DPT, MEIS3P1, IER3, ARHGEF18, NR4A3, CCDC59, GYG2, PROM1, NOS2,
NPHS1, COPZ1, SYNRG, TALDO1, IL27RA, LILRB3, KRT5, GNG5, ICAM2, LHCGR, PATJ, ITPK1, IER3IP1, PRR14L, NRTN, AKTIP, HAX1, TFCP2, CCND2, ADSS2, EZR, MRPL24, CDK10, NFIB, ARHGAP19,
CDKL3, CNOT8, HUNK, MTMR7, PHC1, KDM4C, HSPA1L, KHDRBS3, PRKX, ATOSB, JAK1, IDH3G, KIF22, ZWILCH, IL16, PTPN22, KCND3, IFI44L, ARHGAP22, CPSF7, RENBP, TBC1D1, TCF3, ALDH1B1, CLOCK,
ADCK2, SEC63, WFDC8, CNOT3, EFHD1, LAMC3, DOCK6, IGF2R, NUDT18, KLRK1, CYP2E1, THRA, CADM4, APOE, ZKSCAN4, ITPR1, AHCYL2, TG, RRP12, SLC5A6, ARHGAP33, P4HA2, IGFALS, ABCD3, GTF2E1,
TGM2, NBR1, GYG1, KAZALD1, DRICH1, NCR3, TM4SF1, ADCY9, ZWINT, HBB, CCR1, NOTCH2, LIG3, PKLR, ETNK1, PPP4C, CIB2, OLFM1, RADX

Down-regulated or lower (183):
CASP3, ARIH2, ATP6V1E1, RHOV, ARPC2, DLEC1, GRB10, ARHGAP44, MTERF3, ABCF1, EPHA7, CHD3, PTK2B, ADSL, SCP2, RAB3GAP1, FBXL6, CD63, AKT3, CARMIL1, ARID5B, CNOT4, ABCA6, CLCN7, CLK4,
HPRT1, EXO5, HAND2, CCL5, ASIC3, CENPM, RFC2, IFNA2, PSPH, COL9A2, CCN2, CDKL5, HEBP1, RAC2, KLHL21, LSM5, EML4, LIPA, BHLHE40, CENPC, DNAI2, A1CF, HLA-E, LYRM1, COL19A1,
CRYZL1, ASAH1, EED, ELAC1, NNT, CYP20A1, DDX19A, BNC2, DVL2, CALCA, EML3, CYLD, COPS7A, LPGAT1, AQP1, COL10A1, PCM1, ARID4B, CALM1, SORBS3, MELK, ANKRD10, AMACR, CCHCR1, CCDC106,
PSMG1, RAD51C, SMIM2, HLTF, ATXN7L1, MAP3K4, NUP93, GNPDA1, CHI3L1, FCHSD2, SGCB, NUSAP1, JADE2, CCNL1, ADH5, S100A13, GPR3, CLDN7, CHRNA5, ASB1, MVB12B, FAIM, CD84, YJU2, BSPRY,
PHGDH, SMNDC1, CDC25B, NUP214, CTF1, RAB11B, PAXBP1, SLC25A14, CLEC4M, HROB, RXYLT1, HDGFL3, XYLB, KAT6A, STAT3, GPR65, APEH, CDK6, STAT5B, OARD1, IQGAP1, CTSD, CEP57, HLF, CHIC2,
HIKESHI, C12orf43, EHMT1, NUS1P3, GOLGA7, EDNRB, FAM149B1, GJB1, B3GALT1, AHNAK, CLXN, ARHGEF40, HFE, CENPS, SESN1, FKSG49, DEGS1, BNIP3L, TCERG1, HOXD10, GABRA4, ARHGAP25, FDFT1, ALX3, DNASE1L1,
HEG1, GFPT1, DST, UTP25, CYP4A11, CCNT2, HS3ST1, BTG3, CTRL, APOBEC3G, HNRNPH2, ASMT, DAXX, DMAC2L, FGFR1, SKIC2, CAMK1G, TASOR2, CHM, CDKN1C, ARHGAP28, PSMD2, ELF5, METRN, SH3BP5,
GLUD2, FUT7, ZNF451, CDK9, RECK, ABCA5, AKR1C1, DOC2B
